Organism: Homo sapiens
Source: CM4AI KOLF21J CRISPRi Gene Perturbation Atlas, Harmonizome

Up-regulated genes (284):
CD160, ZNF541, C11orf86, EBI3, TMTC2, CFAP61, CER1, PRAP1, PEBP1, CHAD, PRRT4, RBM5, NR2C1, FSTL4, ALDH1A1, UGT2A1, PCDHGB2, HUS1B, DLX1, GDF6, GSE1, SMPD3, P2RX7, ICAM2, GTF2I,
DMWD, USP37, PGM5, SLFN12L, ADGRD1, GLB1L3, SMYD1, DERPC, GABRA6, CEND1, SPG11, NRROS, DEFB109B, MARCHF2, CRYBB3, GLT6D1, TMEM88, GART, AGBL1, PAX8, OR6B1, CNTNAP4, LY9, FAM228A, SMIM17,
SCNN1G, LGALS12, CRYGA, SERPINA12, CNR1, UTF1, OPN1SW, PNMA6F, SMIM45, CFAP65, SLC25A41, ZNF596, LAMTOR3, SLC11A1, MAPK11, ARMH2, ACTL10, NOM1, ESPNL, MPC2, TYR, GRB14, SETD3, ADAM29, CA7,
ALG10B, ELAPOR1, SERINC4, NME9, SLC25A45, POU3F2, MOV10L1, NELL2, CSNK2A2IP, YIPF7, NFE2, TBXA2R, GNLY, PLA2G1B, B4GALT4, MPIG6B, LOX, IL16, DUOXA1, C9orf57, CORIN, HBG2, TARS2, SLC30A10, TMEM278,
CFDP1, ZNF324B, SLC44A4, DDR2, CD79A, SLC17A8, MLNR, EYS, APOBEC3H, ATP2B4, AVL9, COL6A1, MNX1, SHE, F2, NPIPA2, DIO1, ACOD1, C11orf91, GMNC, MYOM2, ADAMTSL2, ALPG, DDX10, VWA3A,
NFAM1, MYH6, DPYSL4, CLIP3, COQ2, SLC9C2, PECAM1, ANGEL1, SIDT2, TOB1, TWIST1, NR4A3, MKRN2, HLA-G, CIB4, C5orf46, TAT, KLK5, OR51B5, SIX6, CYP3A43, DRICH1, MYO9A, SLC25A29, DCAF12L2,
TMEM272, NKX6-1, OIT3, TNFSF15, FAM221B, CIDEB, TMOD3, FGF7, PLA2G5, TTC23, SPATA32, S100A5, PSMF1, HAUS5, SETD1B, TEX36, ALDOB, EIF2S3B, PCDHB10, CCDC166, IL5RA, OR56A1, HLA-DQA2, PDXP, RNASEH2C,
OAZ1, COL19A1, TLR2, PCDHGB1, RCBTB1, TBX15, ADAD2, PITPNC1, RTP1, PTPN3, F2RL2, HORMAD1, NHLRC1, AIDA, ALX4, SDHA, LY96, RACGAP1, NRGN, ACTR3C, FSHR, POPDC2, HSBP1L1, POTEA, STMP1,
CPNE4, C17orf113, ANKRD34A, TMCO2, ARMCX1, CFAP97D2, PPEF2, C7orf57, MSMP, NLRP9, ITIH4, WFDC1, DLAT, PABIR1, NGB, DLD, LRRC31, KRT17, XCL1, ZNF784, MUC6, PRRC2A, ADAM7, RECK, IFT54,
STAT3, SPMIP8, CTSF, C17orf75, C6orf118, BCL9L, PHYHIPL, NPIPB9, BTBD19, CPZ, SLC10A1, GK3, IFITM10, PPP1R14C, LRRC3C, SEMA3E, TBC1D21, FOXJ1, LRRK2, SLAMF1, CACNA2D1, TYROBP, TBX5, ELOA2, LGALS14,
GPR146, ETV2, RASSF5, LRRC55, TPSD1, SPMIP3, PGLS, CISH, RNF222, SPINT3, APBB1IP, GFI1B, C2orf80, ENTREP2, ZNF484, SCRT2, NBPF8, AVPR1A, TNFRSF19, GLYATL1B, CXCR2, PLCZ1, DBX2, TNIP3, HGS,
BCL2L1, CCDC68, CEACAM8, IRAG2, PCDHA12, IL4I1, WDR31, ZAR1L, ITGA11

Silenced gene: PPP2R5D
